Nutlin-3a GSE50650 mcf7:359
Homo sapiens, Enrichr library MCF7 Perturbations from GEO

Study: GSE50650
Set type: genes differentially expressed in MCF7 cells after a perturbation
Resource: http://www.ncbi.nlm.nih.gov/geo/

Up-regulated or higher (242):
LINC00303, MLANA, PLK3, OASL, CFAP74, BIK, RHBDF2, ITGA3, DNAJC4, DQX1, CDNF, FOSL1, RNF157-AS1, RABGGTA, BIRC3, EPHX1, PIK3IP1, CAPN1, ITGB7, DNAI3, TNFSF10, MAP3K12, LINC00324, MAEL, PSCA,
TP53INP1, PNLIPRP2, CELA3B, EFCAB10, RRM2B, CHRNA3, SLC52A1, TREM2, HES2, RTL5, KCNN4, RIBC1, CCK, DPYSL4, ETV7, KIAA0513, APOBEC3H, GRIN2C, IKBIP, BLNK, LCA5, ZNF540, PDE4A, TCN1, ANK1,
CLCA2, CAMK2A, DHRS3, HSPA6, TRIM21, CDKN1A, CPXM2, TRIP10, ZNF488, LDLRAD1, ZNF423, FAXDC2, LOC100128175, UGT1A6, LCN15, CYRIA, EPS8L2, PRODH, VWCE, GADD45A, OR8D1, S100A7A, GGTA1P, LCAT, UNC79,
CSAG1, PROCR, NACC2, UNC5B-AS1, MCC, BTG2, ZNF750, SLC30A1, CPEB4, TFEB, LOC101243545, SESN3, PPY, PROM2, CST6, TGM5, LGALS7B, CATSPERQ, CCNG1, IRF6, RASAL1, AKR1B10, CD19, PDE4C, PLAU,
FAS, GPR87, HSD17B7P2, TP53INP2, RGMA, HSD17B7, GAMT, SNAI3, GLS2, CYGB, INKA2, CDH16, CDIP1, MERTK, LIMK2, FETUB, CRISP3, SLC66A1LP, SERPINF1, ZNF469, NXN, MIR22HG, SV2C, LRATD1, TAP1,
KRT15, TMEM144, STEAP3, LCE2A, ALDH3A1, AEN, IFIT3, KRT33A, LOC727916, IRF8, SYTL1, ASPG, PSTPIP2, MOB3A, FGF18, MDM2, MYO1A, RGS20, ACTA2, ALDH2, NTN4, SLC12A5, LY6D, NTF4, HDC,
LCE1E, ADH1C, KIF5C, SIRT4, SLC7A8, SLC22A10, CHST6, ARSA, INPP5D, RAP2B, TNFRSF10C, AKR1C3, TMEM40, HSPA4L, NOTCH1, KANK3, OR51Q1, GM2A, SESN1, SCGB1D1, TMEM217, NPY1R, DRAXIN, HHAT, SMAD5-AS1,
SLC6A5, LGALS7, CD82, SERPINC1, SMIM10L2A, FRMPD2, IL12A, PITPNM1, INPP1, PRICKLE2, LCE1F, SPATA18, DNAJB5, SLC6A19, PGF, INSYN2A, HEMGN, TNFRSF14, RTN1, JAG1, GBE1, RIN1, SMIM10L2B, CROT, LCE3B,
RGS2, ABCG4, ALPK3, HTRA4, CRIPTO3, CIMAP3, ISYNA1, TCERG1L, FDXR, DNASE2B, RGS7, PHLDA3, EVA1C, SACK1F, DSC2, ZNF473CR, AQP3, TIGAR, TMCO5A, ZNF582, CABYR, SHC4, LOC162137, GDF15, TMPRSS4,
PVALB, SLC3A1, XG, STARD6, WNT4, BBS12, RAPGEF5, LIF, COL2A1, TP53I3, SERPINB5, EPHA2, LINC00589, ZMAT3, PTAFR, SLC12A4, EFCAB13

Down-regulated or lower (358):
ABCC11, ACRV1, ACYP1, ADRB1, ANKRD36BP2, ANLN, ANP32E, AP3M2, APOLD1, ARHGAP11A, ARHGEF39, ARK2C, ASF1B, ASPM, ATAD2, ATAD5, AUNIP, AURKA, AURKB, BEND3, BIRC5, BLM, BORA, BRCA1, BRIP1,
BUB1, BUB1B, C1QL1, C1QTNF2, C2CD4C, C4orf46, C5orf34, C9orf40, CAMP, CASP8AP2, CCDC150, CCNA2, CCNB1, CCNE2, CCNF, CDC20, CDC25A, CDC25C, CDC45, CDC6, CDC7, CDCA2, CDCA3, CDCA4, CDCA5,
CDCA7, CDCA7L, CDCA8, CDK1, CDKN2C, CDKN3, CENPA, CENPE, CENPF, CENPI, CENPL, CENPM, CENPN, CENPO, CENPQ, CENPU, CEP152, CEP55, CEP72, CEP83-DT, CEP85, CHAC1, CHAF1A, CHRNA5, CIT,
CKAP2L, CKS1B, CLSPN, CNTRL, COLGALT1, COLGALT2, CPAP, CRYGS, CSPP1, DAND5, DCAF16, DCLRE1A, DCLRE1B, DDIAS, DDX11, DEPDC1, DEPDC1B, DEPDC4, DGCR8, DIAPH3, DKFZP586B0319, DLGAP5, DLL1, DMBX1, DNA2,
DPF1, DSCC1, DSCR9, DSN1, DTL, DTYMK, DUT, E2F1, E2F2, E2F8, EEF2KMT, EIF4EBP1, EME1, ERCC6L, ESCO2, ESPL1, EXO1, FAM111B, FAM161A, FAM216A, FAM225A, FANCA, FANCI, FBXO4, FBXO5,
FEN1, FIGNL1, FJX1, FLJ36840, FLT3, GALNT12, GAS2L3, GCNT1, GFI1, GINS1, GINS2, GK, GPATCH11, GPR19, GPX8, GREB1L, GTSE1, H1-3, H1-5, H2AC1, H3C15, H4C13, H4C2, H4C3, H4C4,
HASPIN, HAUS5, HAUS8, HELLS, HIRIP3, HJURP, HMGB2, HMMR, HOXA7, HSD17B6, HSPA1L, IGFLR1, IL19, INCENP, JADE1, JSRP1, KBTBD11, KCNT1, KIAA1652, KIF11, KIF14, KIF15, KIF18A, KIF18B, KIF20A,
KIF20B, KIF23, KIF2C, KIF4A, KIFC1, KLHL23, KNTC1, LHFPL5, LHX2, LINC00052, LINC00471, LMNB1, LMNB2, LOC100272216, LOC100506031, LOC100506699, LOC101927746, LOC142937, LOC283454, LOC285812, LOC389831, LOC399815, LOC401127, LOC414300, LOC646903,
LRMDA, LRP8, LRR1, LRRCC1, LRTM2, MAD2L1, MARS1, MASTL, MCM10, MCM3, MCM6, MCM8, MCUB, MDC1, MELK, MELTF-AS1, METTL16, METTL4, MIR17HG, MIR29B2CHG, MIR9-2HG, MIR924HG, MIS18A, MIS18BP1, MKI67,
MMS22L, MTCP1, MTFR2, MYBL2, NCAPD3, NCAPG, NCAPG2, NCAPH, NDC80, NEK2, NEMP1, NMU, NPR3, NR2F1, NRGN, NSL1, NUF2, NUSAP1, OGT, OIP5, ORC6, OSBPL6, PAQR4, PARP2, PASK,
PBK, PCDH8, PCOLCE2, PFAS, PHF19, PIF1, PIGW, PIMREG, PKMYT1, PLK1, PLK4, POLD3, POLE2, POLQ, PRC1, PRDM15, PRICKLE1, PSMC3IP, PTGER2, RACGAP1, RAD51, RAD51AP1, RAD54B, RAD54L, RBBP8,
RDH12, RDM1, RECQL4, RFC2, RFC4, RFLNB, RFXAP, RHBDL3, RHEBL1, RIBC2, RMI1, RNF183, RRM2, RTKN2, RUMY4, SALL4, SAPCD1, SFR1, SGO1, SGO2, SHANK1, SHCBP1, SKA1, SKA3, SKP2,
SLC25A19, SLC25A37, SLC36A4, SLC43A1, SLC7A11, SLF1, SMC2, SNHG20, SNORD22, SPAG5, SPC24, SPC25, SPDL1, SPDYE5, STMND1, STX2, SYCE2, TACC3, TAF5, TCF7L1, TCTN1, TEDC2, TERT, TEX30, TICRR,
TMEM17, TNFAIP2, TNNC1, TNS3, TOP2A, TOPBP1, TP63, TPX2, TRAIP, TRIP13, TRMU, TROAP, TTI1, TTK, TUBE1, TUBGCP5, UBE2T, UBE2V2, UNC5CL, URB2, USP1, VLDLR-AS1, VSX1, WDHD1, WDR76,
XKRYP7, XRCC2, ZGRF1, ZNF684, ZNF876P, ZSCAN12, ZWILCH, ZWINT
